Organism: Homo sapiens
Source: Harmonizome dataset CM4AI KOLF21J CRISPRi Gene Perturbation Atlas
Set type: gene perturbation
Association: gene-gene perturbation associations by differential expression of gene A following perturbation of gene B
Measurement: gene expression by RNA-seq

Increased expression (248):
ESR1, WFDC8, TPH1, ACSL6, CCDC83, GSG1L, MYBPHL, RAG1, APBB1IP, NOD2, TRAF1, ADRA1A, P2RY2, WDR93, ZNF132, ACADL, OXGR1, RAB36, RIMBP2, CPHXL2, MAP2K2, SYT15B, PLA2G2C, TRHR, SNX3,
DND1, CCDC78, VAMP5, IZUMO3, SLC46A2, TMEM176A, LCN12, PTPRQ, SLC26A9, DNAJC5G, PRB2, ZNF98, ARHGDIG, MEP1B, ACR, LCN15, LCN10, KLHL34, CFHR3, TRPV6, BTK, NOTUM, UGT1A8, AIFM3, ARHGAP36,
GABRA4, ADH1A, FAM90A1, FETUB, PLCH2, GDNF, RPL27A, DAPP1, HORMAD1, ADAMTSL2, TRIM50, PTGFR, MYBPC3, GPR26, OSR2, ABCG5, H3-7, PTPRC, SPMIP11, MINAR2, TBXT, CCN5, ATP5MC1, PLAAT4, DEPP1,
H3-3A, SARS1, ADGRG3, ACER1, MSANTD5, ITPRID1, SPMIP10, DNAAF19, WASL-DT, DUSP13B, C8orf90, H3C13, GREP1, DYNLT5, GLYATL1B, TMEM225B, APOBEC3H, KLB, RPL28, FGFBP2, SAMD15, ABHD15, CNTFR, GNPDA1, RAG2,
TBX6, MYH13, ANXA10, BID, PABPC1L2A, LRRC73, PROZ, RDH8, WNT16, HSP90AA1, UBE2QL1, PRDM7, TUBA4B, LTK, GDF6, GPR83, CFAP99, GLRA3, CAMK2A, LRRC74B, EMP1, GRAPL, SYTL4, DRD3, CLCNKB,
IFNL4, CCDC166, NNMT, PSMA8, CYP3A43, SFR1, ANXA8, TAT, PGM2, CNGB3, TBX1, MLC1, FGF16, SMAD7, CLIC5, CLIC2, KCNK7, GAL3ST2, OLFML1, ANKRD62, FBP1, HAVCR1, NIPAL4, PTGDS, LPAR5,
CARNS1, POTEF, HKDC1, CLEC4C, ANGPTL7, LRRC24, SMIM9, PRSS33, ITIH6, MMP3, CDH22, TSHZ1, BMP3, AVP, NMUR1, TRPC5OS, IL2RA, ADCY4, CLEC18B, GPRIN3, C1GALT1C1L, TMEM132C, SPAG6, AMIGO3, CHTF8,
ANXA2R, ASCL5, RBM24, CTAG2, ST8SIA4, MNX1, ACSBG2, KLK3, CHRDL2, LANCL3, KLK6, MRTFB, RPS19, LRR1, ADH5, C16orf86, ARL6IP4, KLK1, ADGRF3, LDLRAD2, CLVS2, VSTM2L, KY, GCK, BBS9,
TNFSF12, CCDC27, GNA13, AFG2B, FAU, LMAN2, RPLP2, ZIC4, NMBR, PRNP, ASGR1, RPS18, MRPL1, MLH1, MOB2, BPNT1, CDK12, CFAP410, MPLKIP, CHMP4B, NR6A1, IDH3B, ISCA2, SLC41A2, SV2C,
KIFC1, GIGYF1, NOTCH2NLA, MAZ, FAM13C, SDHAF3, ARIH2, ZDHHC3, PACSIN1, MZF1, RAP1GAP2, SAXO6, UBE2G2, DDX51, EIF3G, ANXA4, FJX1, ASTN1, POLR2J, DRG1, CDK16, FAM110A, RPS4X

Decreased expression (120):
- CFAP58 (cilia and flagella associated protein 58)
- KCND1 (potassium voltage-gated channel subfamily D member 1)
- GFRA1 (GDNF family receptor alpha 1)
- PRDM16 (PR/SET domain 16)
- BRICD5 (BRICHOS domain containing 5)
- KIF25 (kinesin family member 25)
- ASCC3 (activating signal cointegrator 1 complex subunit 3)
- ABCG4 (ATP binding cassette subfamily G member 4)
- CRIM1 (cysteine rich transmembrane BMP regulator 1)
- CPLX1 (complexin 1)
- TENT5C (terminal nucleotidyltransferase 5C)
- FGF2 (fibroblast growth factor 2)
- FAM161B (FAM161 centrosomal protein B)
- DZIP3 (DAZ interacting zinc finger protein 3)
- ELL3 (elongation factor for RNA polymerase II 3)
- LKAAEAR1 (LKAAEAR motif containing 1)
- GALNT9 (polypeptide N-acetylgalactosaminyltransferase 9)
- DNAH6 (dynein axonemal heavy chain 6)
- MMP19 (matrix metallopeptidase 19)
- FLI1 (Fli-1 proto-oncogene, ETS transcription factor)
- BMP8B (bone morphogenetic protein 8b)
- KCNJ8 (potassium inwardly rectifying channel subfamily J member 8)
- H3C1 (H3 clustered histone 1)
- ATP5PB (ATP synthase peripheral stalk-membrane subunit b)
- ZBTB22 (zinc finger and BTB domain containing 22)
- DPY19L3 (dpy-19 like C-mannosyltransferase 3)
- LECT2 (leukocyte cell derived chemotaxin 2)
- CREB3L4 (cAMP responsive element binding protein 3 like 4)
- NPNT (nephronectin)
- IDO1 (indoleamine 2,3-dioxygenase 1)
- FCGR2A (Fc gamma receptor IIa)
- FAM43B (family with sequence similarity 43 member B)
- LOC124906010 (uncharacterized LOC124906010)
- IL15RA (interleukin 15 receptor subunit alpha)
- PCDHA6 (protocadherin alpha 6)
- SLFN13 (schlafen family member 13)
- HGF (hepatocyte growth factor)
- SOX15 (SRY-box transcription factor 15)
- RGPD5 (RANBP2 like and GRIP domain containing 5)
- ECM1 (extracellular matrix protein 1)
- DIAPH2 (diaphanous related formin 2)
- GPHA2 (glycoprotein hormone subunit alpha 2)
- ABCG8 (ATP binding cassette subfamily G member 8)
- GAGE10 (G antigen 10)
- TAPBPL (TAP binding protein like)
- TECR (trans-2,3-enoyl-CoA reductase)
- DNAH12 (dynein axonemal heavy chain 12)
- PCDHGA1 (protocadherin gamma subfamily A, 1)
- NLRC4 (NLR family CARD domain containing 4)
- GPR18 (G protein-coupled receptor 18)
- ZNF787 (zinc finger protein 787)
- PCDHGA4 (protocadherin gamma subfamily A, 4)
- ALAS2 (5'-aminolevulinate synthase 2)
- DOC2B (double C2 domain beta)
- CD59 (CD59 molecule (CD59 blood group))
- MCF2 (MCF.2 cell line derived transforming sequence)
- MT1X (metallothionein 1X)
- PCDHA11 (protocadherin alpha 11)
- MAP1A (microtubule associated protein 1A)
- FAM13B (family with sequence similarity 13 member B)
- SEPTIN5 (septin 5)
- MT1F (metallothionein 1F)
- ANKDD1B (ankyrin repeat and death domain containing 1B)
- WNT3 (Wnt family member 3)
- CRTC2 (CREB regulated transcription coactivator 2)
- ABHD17B (abhydrolase domain containing 17B, depalmitoylase)
- LMNA (lamin A/C)
- LRP2 (LDL receptor related protein 2)
- FERMT2 (FERM domain containing kindlin 2)
- FOXO4 (forkhead box O4)
- NACC2 (NACC family member 2)
- CCDC120 (coiled-coil domain containing 120)
- ZNF69 (zinc finger protein 69)
- HLTF (helicase like transcription factor)
- BRD10 (bromodomain containing 10)
- SYTL3 (synaptotagmin like 3)
- MPI (mannose phosphate isomerase)
- CHRNE (cholinergic receptor nicotinic epsilon subunit)
- PLEKHH3 (pleckstrin homology, MyTH4 and FERM domain containing H3)
- SELENOO (selenoprotein O)
- ANO10 (anoctamin 10)
- TFG (trafficking from ER to golgi regulator)
- NCAM1 (neural cell adhesion molecule 1)
- MAGT1 (magnesium transporter 1)
- ITGA9 (integrin subunit alpha 9)
- MT1G (metallothionein 1G)
- RELT (RELT TNF receptor)
- CASKIN1 (CASK interacting protein 1)
- WDR1 (WD repeat domain 1)
- ERLIN2 (ER lipid raft associated 2)
- ODAD4 (outer dynein arm docking complex subunit 4)
- LRRC75B (leucine rich repeat containing 75B)
- MLKL (mixed lineage kinase domain like pseudokinase)
- NRDC (nardilysin convertase)
- ZNF597 (zinc finger protein 597)
- CYP3A7 (cytochrome P450 family 3 subfamily A member 7)
- ZNF816 (zinc finger protein 816)
- H2AC21 (H2A clustered histone 21)
- NEB (nebulin)
- SUMF1 (sulfatase modifying factor 1)
- BLM (BLM RecQ like helicase)
- VASN (vasorin)
- C5orf22 (chromosome 5 open reading frame 22)
- ECRG4 (ECRG4 augurin precursor)
- ZFYVE16 (zinc finger FYVE-type containing 16)
- PPHLN1 (periphilin 1)
- LGI4 (leucine rich repeat LGI family member 4)
- VIRMA (vir like m6A methyltransferase associated)
- ACAP3 (ArfGAP with coiled-coil, ankyrin repeat and PH domains 3)
- TMEM209 (transmembrane protein 209)
- GGA1 (golgi associated, gamma adaptin ear containing, ARF binding protein 1)
- SLC30A3 (solute carrier family 30 member 3)
- PABPN1 (poly(A) binding protein nuclear 1)
- LCLAT1 (lysocardiolipin acyltransferase 1)
- LMLN (leishmanolysin like peptidase)
- ZNF223 (zinc finger protein 223)
- WFIKKN1 (WAP, follistatin/kazal, immunoglobulin, kunitz and netrin domain containing 1)
- NEU1 (neuraminidase 1)
- TUBB6 (tubulin beta 6 class V)
- OLFML2B (olfactomedin like 2B)

Gene list: MTF1
metal-regulatory transcription factor 1. This gene encodes a transcription factor that induces expression of metallothioneins and other genes involved in metal homeostasis in response to heavy metals such as cadmium, zinc, copper, and silver. The protein is a nucleocytoplasmic shuttling protein that accumulates in the nucleus upon heavy metal exposure and binds to promoters containing a metal-responsive element (MRE). [provided by RefSeq, Jul 2008] (NCBI Entrez Gene Database, 4520)
